# CPC006 PL21 6H-phorbol-12-myristate-13-acetate (pma)-10.0

Organism: Homo sapiens
Source: Enrichr library LINCS L1000 Chem Pert
Set type: genes differentially expressed after treatment with a drug or compound
Resource: https://clue.io/

Up-regulated or higher (160):
AAGAB, AASS, ACACA, ACAN, ACAP1, ACSBG1, ACSL5, ACTG1, ADAM28, ADCY2, ADRA2A, AGO2, AK2, AKIRIN2-AS1, AKR1A1, AKR1B1, ALX3, ANKRA2, AP1M2, APOE, APOOL, ARHGAP33, ARHGAP35, ARID1A, ARID5B,
ARL6IP1, ART1, ATF1, ATP11A, ATP1A1, ATP2B3, ATP2C1, ATP6V1E1, ATXN10, AURKA, B3GALT2, B4GALT4, BCKDK, BCL10, BCLAF1, BCR, BDH2, BMP15, BMP7, BTN2A2, C1QA, C1QB, C5, CA4, CACNG4,
CACNG5, CAPRIN1, CARMIL1, CCDC22, CCHCR1, CCL17, CCL25, CCR9, CD244, CD40, CD44, CDC20, CDH3, CDHR1, CDK10, CENPS, CEP72, CHMP1B, CLDN7, CLEC16A, CNOT3, CNOT8, CNPY2, CNTN1, COL11A2,
COL1A1, CPS1-IT1, CREB3L1, CTBP1, CYP3A43, DDIT4, DDX4, DHRS7, DIPK2B, DLEC1, DOCK6, DR1, DTL, ECEL1, EDEM3, EIF4E, ELAVL1, EMC7, EN1, EPB41L3, EPS8L1, ERLIN1, ESR1, FAM149B1, FAM153A,
FBXL12, FBXW10B, FN1, FOSL1, GGT5, GLUL, GMPPA, GNAS, GTF2H2B, GYS1, HDAC6, HNF4G, HNRNPA3, HNRNPH3, HOMER2, HOXA1, HTR5A, HUS1, IFI44L, IL13RA1, IL17RC, IL4R, INHBE, ITM2B, IVNS1ABP,
JPT2, JUN, KIF18B, KIF1B, KIRREL1, KRT4, LAMB1, LAP3, METTL16, MIA2, MLLT11, MS4A4A, MTCL1, NABP1, NOS3, NTRK2, PIP4K2C, PRKAG2, PROS1, PTK2B, PTPRJ, RAMP2, REEP5, SH3BP5, SIRT3,
SLC5A6, STUM, SUB1, SYK, TEX10, TNK2, UBE2C, UTP14A, YJU2, ZC3H7B

Down-regulated or lower (104):
ABCD1 ACOT7 ADK AGGF1 AK2 ARF1 ARFGAP1 ARL6IP4 ASB4 ASMT ATP5MG ATP6V0E1 ATP7A ATP8B2 BAZ1B BCL6 BHMT2 C2 CALCRL CAPNS1 CCDC144A CD3E CD7 CDH19 CFLAR
CHIC2 CLN5 CLTB CNPY2 CRLF1 CTNNA1 CTTN CYP1A1 CYP27A1 DOHH DOT1L EFCAB14 EID1 EPHX2 ERLIN2 FGA FLAD1 FZD9 GATA3 GHITM GNL3L GNPDA1 GNRHR GYPA HSPA13
HTR3A ICAM3 ID3 ID4 IDS IFT122 IKBKE IL16 IPO13 ITGA5 ITGA6 JADE2 JPT2 KCNK7 KDSR KIAA0509 LHX1 LOC100499177 MACF1 MBD2 MBNL1 MLNR MROH9 NRSN2 NRTN
OR10J1 OTOF PAFAH1B3 PCLAF PGRMC1 PLS1 PRR16 PSG3 PTK2 PTPN21 PTPRA QTGAL RBMS1 SLC35B1 SLC7A6 SMNDC1 SNTB2 TCF20 TEAD3 TP53BP2 WSB1 ZNF79 ZNF862 ZNHIT2 ZNHIT3
ZNHIT6 ZSCAN16 ZYX ZZEF1
